Organism: Homo sapiens
Source: Harmonizome dataset GEO Signatures of Differentially Expressed Genes for Viral Infections
Set type: virus perturbation
Association: gene-virus associations by differential expression of gene following viral infection
Measurement: gene expression by microarray

Increased expression (300):
FKBP15, TP53BP1, LOC100129831, SPEF1, XAF1, RAPGEF6, UTRN, OR2M4, STAMBPL1, LINC02249, TAF13, RASSF8, ASPM, LAMTOR1, NAA16, BNIP2, GSPT1, SNCAIP-AS3, POU2F3, PISD, IL6R, ZNF707, PSD4, SHFL, HTR6,
CYP4X1, INTS4, AMIGO2, OXSM, CSN1S1, PTPN7, OR8D4, RAB4B, CDV3, RNASE10, IDH3G, SLC10A1, BLMH, FAM161B, FAM114A2, CCDC18, RNASE7, DENND6A, STARD4, MYO1G, KBTBD6, FRRS1L, DCPH1, REEP5, HEATR1,
USP18, PFKFB1, ZNF473CR, MARCHF8, DPYS, KRT75, HOXA6, PREX1, PIGL, GNAT1, SLC13A1, KIN, BCL2L14, TMEM59L, HPSE2, OR5K3, NGEF, IFT172, TUBA3D, MAEA, IFIT3, KIF18A, GNE, MEF2A, TEKTL1,
RBM46, FCHSD2, CLCN7, AFAP1L2, ABHD15, QTRT1, WDR46, MOAP1, RNF135, HECTD4, KISS1R, TJP3, CDK10, OR4C46, NOTO, ALOX12B, ABCA2, TRIAP1, ORMDL3, RBAK, MAFB, SLC4A4, CBS, KICS2, MGAT5B,
ITIH3, C2orf81, PHTF2, GARIN4, CLEC4A, RAD17, PRR14, GABPB1, OOEP, ABR, NPAS1, MMP12, PHACTR3, ALG2, SOX18, ZKSCAN3, MSH5, ZNF791, OR51M1, ZNF691, MRPL45, A1BG-AS1, SOCS4, IFT88, PAQR6,
GLRX, PSMC3IP, ALOX15B, STOML1, SSBP1, TTC22, MTMR11, CPD, HCFC1R1, RUSF1, SMPD2, RAB20, TSTD1, POLR1HASP, HSPE1, MYO18B, ZNF334, SLC35B1, SIDT2, MEDAG, CIMIP2C, TTLL9, RP1L1, KIAA0485, GIP,
TPP2, PLGLB2, TTC39C, ZNF501, GGT7, FAM151B, SLC22A11, SNCAIP, TNXB, NFAT5, TMC1, PCSK2, S100A6, LMX1B, CDC45, CPAP, DDX19A, COG7, CYTH1, ST6GALNAC5, RILPL2, EAF2, CRYBA2, STARD10, AKAP7,
SMAD6, LRRC52, AGPS, PER2, EID3, RBP7, CA5BP1, FAAH2, TICAM1, TPRN, ISG20, ATP6AP1L, CFAP184, HDAC10, MARCO, LRRC8A, ELP2, DMRT3, GNG2, USF1, VRK2, KLK12, GREB1, TGIF1, F12,
ADRA2A, TRMT1, MGAT4A, LOC646708, ANG, PPEF2, WIPI2, NLRX1, CFL1, GMPR, ZNF195, KRR1, SOX3, RECK, OR4P4, SLC25A30, RSPO1, EPB41, ZNF592, PIK3C2A, TMPRSS11F, KDM4A, AIMP1, KLC1, PEDS1-UBE2V1,
RCC1, WDR97, RPS6KB1, GPBP1L1, IRF2BP2, TIMM8A, KRT86, JAZF1, ZNF134, WDR27, TMEM270, ZNF532, PHLDA2, CEBPB, ROMO1, SRSF3, HSD17B10, UBASH3A, BPIFB1, SLC67A1, TYW5, TAMALIN, GUSB, ZFX, FAM3A,
DENND2B, GRAMD1B, SLC45A3, SMYD2, LEP, LOC283861, JPH4, ACAP2, ZFAND1, SPINK4, GLYCTK, AKR1A1, C14orf93, ADHFE1, TRPA1, SMARCA1, ROM1, SEPTIN7P2, CCDC83, OR2H1, G6PD, DKK1, WDR20, C4A, TCEA2,
PABPC1L, TUBA3E, PRSS21, PCSK1N, SPCS1, PTPRR, ARCN1, SPON1, PRKAB1, PRMT2, SANBR, FBXL18, ZSWIM5, ITPRID2, PTP4A3, KANK3, USP54, ZNF721, ATP2C1, POU5F1B, KRT17, WIPF1, SH2D3C, TBC1D22A, ADAM20P1

Decreased expression (299):
TNP1, TAF1C, CHKA, LDB3, HOXB9, SVOPL, ADK, FBXO43, MAN1C1, DBF4, SEC31B, PLA2G4B, ACOD1, RPL4, METAP2, ALAD, PLA2G1B, TNFSF13B, RAB2A, TMOD1, PHF3, NID2, TTC21B, GOLM1, C8orf33,
IDNK, NR0B1, CCDC86, BCL11B, ITGB4, TMEM26, FCHO2, ATP6V1D, ARL1, DSC2, PPAN, RND2, PDK3, H2BC21, DNAH8, MAGIX, TMEM97, YTHDF3, FAM89A, PAPPA, CYP19A1, MYT1L, RAB11FIP2, DHX40, ADGRA2,
TMEM106C, PDLIM5, ZBTB1, TRIM54, ZFAND2B, GIGYF1, IQSEC3, KIAA1328, NCOA2, SERPINB8, FANCI, GPX4, MRPS18B, CPSF1, FBLN1, FKBP1A, CYP4V2, MBD1, ALDOC, TXNRD3, SMG8, IRS1, GJC1, USP6NL, ACTR3B,
HIPK1, SF3B2, MICALL2, PLSCR1, PACS1, CPEB2, KIF21B, ATAD3A, TPD52L2, TTC21A, SQOR, BLOC1S4, NME3, BBS10, PARP4, DLC1, RPS28, MAFF, TIMM9, SCOC, MRPL11, HMOX1, CCDC40, AMOTL2, BICD2,
NADSYN1, NDUFV1, UTS2, FAM47B, FXR1, RAX, UGT8, CAPN14, EGR1, PPARA, SLBP, NHEJ1, MKS1, ERCC2, HECA, PHYHIPL, TACR1, POLR1D, CEBPA, WDR7, MTARC1, MUC4, CX3CL1, SHC3, SRR,
TOR3A, CHST10, SELENOI, MDH1, GATA4, USP9X, ANKRD33B, ATP6V0E1, CCNB1IP1, NACA, LTV1, RAB3D, NUP37, GRSF1, HOXA1, DUSP22, LRRC23, PRKDC, GPR82, CITED1, RTN1, SAP30BP, PRDX3, USE1, ZC3H7B,
PRADC1, SOX9, IQGAP3, SPTBN5, SLC5A7, SLITRK2, RPS15A, CALY, SLC6A7, FBL, APLN, CYP4A11, NOSIP, STRN, PTK2B, EEF2, KDM2B, CSTF2, SLC20A2, MAP3K13, CRYBA1, MED12, ZWINT, POLR1F, CLASP2,
LXN, SELENOH, VIL1, CCNA1, SLC17A1, FAM222A-AS1, PIK3CA, PRKG2, S100A3, PSMD2, TTYH2, GNAS, PMP2, C11orf58, RBMS1, OR2AG2, YJU2, QTRT2, ZSCAN18, PDS5A, ACAD11, SPIRE1, ADGRL4, ZNF207, RARRES1,
EPO, LRRN3, CHERP, DSCC1, SLC10A4, PLEKHA1, TUSC3, NCKAP1L, GPR149, POLR1E, CDK3, SCEL, PRKG1, ZBTB22, SNORD20, PROM1, OGN, PCDHB1, POLE4, STX6, NUP188, LINS1, NSUN2, MTCP1, TIMM8B,
KRTAP19-3, SLC25A10, DNAH10, FLNB, RILPL1, MGST3, TMEM161A, TBX5, IMMP1L, C17orf78, CYLD, CARD11, PTPN18, SH2D4B, RSL1D1, MYH8, CSF2RA, GOLPH3, SBSN, MT1X, DOCK11, TNFRSF4, OR3A1, RPL8, ABHD10,
BCL2L1, CD84, EIF4EBP2, RFC5, CATSPER4, H1-10, PTPRO, INTS9, LYPLA1, DACT1, ZNF432, SLC25A20, TCIRG1, OR52E2, VAX2, CHST3, MYO3A, DPM2, RPS23, CABP1, CD2AP, LINC00115, PANK4, TRAFD1, SMAD9,
ARHGAP28, TBC1D30, THRB, EPHA5, ZRANB2, ITSN2, MELK, GPX8, EFNB2, LMO7, PPA1, GRIN2A, BCL3, PDLIM1, MPHOSPH8, HLA-DRB5, ACO2, LYSMD1, MAPK3, RAB36, ZNF485, HACD3, LOC643623, HADHA

Set: icSARS CoV_12Hour_23365422_GSE33267
Study: GSE33267
Link: http://www.ncbi.nlm.nih.gov/geo/query/acc.cgi?acc=GSE33267
